Organism: Homo sapiens
Source: Enrichr library LINCS L1000 Chem Pert
Set type: genes differentially expressed after treatment with a drug or compound
Resource: https://clue.io/

Up-regulated or higher (119):
- DRD2 (dopamine receptor D2)
- DNASE2 (deoxyribonuclease 2, lysosomal)
- EP300 (EP300 lysine acetyltransferase)
- DYRK2 (dual specificity tyrosine phosphorylation regulated kinase 2)
- PRKAG2 (protein kinase AMP-activated non-catalytic subunit gamma 2)
- CASP6 (caspase 6)
- APOE (apolipoprotein E)
- PPIA (peptidylprolyl isomerase A)
- DNAJC9 (DnaJ heat shock protein family (Hsp40) member C9)
- CGGBP1 (CGG triplet repeat binding protein 1)
- CDH3 (cadherin 3)
- FOXRED2 (FAD dependent oxidoreductase domain containing 2)
- GPR161 (G protein-coupled receptor 161)
- PTK2B (protein tyrosine kinase 2 beta)
- PTPRF (protein tyrosine phosphatase receptor type F)
- RAC2 (Rac family small GTPase 2)
- BRD3OS (BRD3 opposite strand)
- H4C1 (H4 clustered histone 1)
- AVIL (advillin)
- APOOL (apolipoprotein O like)
- IL22RA1 (interleukin 22 receptor subunit alpha 1)
- RASGRP2 (RAS guanyl releasing protein 2)
- GATA1 (GATA binding protein 1)
- DSG1 (desmoglein 1)
- ALDH1L1 (aldehyde dehydrogenase 1 family member L1)
- ADH5 (alcohol dehydrogenase 5 (class III), chi polypeptide)
- OR10J1 (olfactory receptor family 10 subfamily J member 1)
- AKAP13 (A-kinase anchoring protein 13)
- CPNE6 (copine 6)
- DPT (dermatopontin)
- ADCY2 (adenylate cyclase 2)
- JUN (Jun proto-oncogene, AP-1 transcription factor subunit)
- RRN3 (RNA polymerase I transcription factor RRN3)
- IL17RC (interleukin 17 receptor C)
- BNC2 (basonuclin zinc finger protein 2)
- ITGB5 (integrin subunit beta 5)
- GFI1 (growth factor independent 1 transcriptional repressor)
- DUSP22 (dual specificity phosphatase 22)
- ERAP1 (endoplasmic reticulum aminopeptidase 1)
- EPN2 (epsin 2)
- BET1 (Bet1 golgi vesicular membrane trafficking protein)
- DNMT3L (DNA methyltransferase 3 like)
- GCAT (glycine C-acetyltransferase)
- GRM4 (glutamate metabotropic receptor 4)
- MPC2 (mitochondrial pyruvate carrier 2)
- PKP3 (plakophilin 3)
- CDHR1 (cadherin related family member 1)
- CCL25 (C-C motif chemokine ligand 25)
- ARMC6 (armadillo repeat containing 6)
- STIMATE (STIM activating enhancer)
- DSE (dermatan sulfate epimerase)
- EPRS1 (glutamyl-prolyl-tRNA synthetase 1)
- CLN3 (CLN3 lysosomal/endosomal transmembrane protein, battenin)
- ADCYAP1 (adenylate cyclase activating polypeptide 1)
- PCDH7 (protocadherin 7)
- TOR1AIP1 (torsin 1A interacting protein 1)
- FBXO11 (F-box protein 11)
- GNA11 (G protein subunit alpha 11)
- CDK1 (cyclin dependent kinase 1)
- CALM1 (calmodulin 1)
- ASRGL1 (asparaginase and isoaspartyl peptidase 1)
- ATP2B3 (ATPase plasma membrane Ca2+ transporting 3)
- REEP5 (receptor accessory protein 5)
- TRAPPC6A (trafficking protein particle complex subunit 6A)
- TOX4 (TOX high mobility group box family member 4)
- PLS1 (plastin 1)
- H3C3 (H3 clustered histone 3)
- RRP8 (ribosomal RNA processing 8)
- MAIP1 (matrix AAA peptidase interacting protein 1)
- EIF1AX (eukaryotic translation initiation factor 1A X-linked)
- IGLV6-57 (immunoglobulin lambda variable 6-57)
- CEP76 (centrosomal protein 76)
- FDFT1 (farnesyl-diphosphate farnesyltransferase 1)
- SPACA9 (sperm acrosome associated 9)
- CFH (complement factor H)
- GUCY1B1 (guanylate cyclase 1 soluble subunit beta 1)
- PMM2 (phosphomannomutase 2)
- ERLIN1 (ER lipid raft associated 1)
- HAX1 (HCLS1 associated protein X-1)
- DNAJB4 (DnaJ heat shock protein family (Hsp40) member B4)
- GAPDH (glyceraldehyde-3-phosphate dehydrogenase)
- UTP25 (UTP25 small subunit processome component)
- ASGR2 (asialoglycoprotein receptor 2)
- B9D2 (B9 domain containing 2)
- AASS (aminoadipate-semialdehyde synthase)
- DCAF11 (DDB1 and CUL4 associated factor 11)
- DCAF10 (DDB1 and CUL4 associated factor 10)
- SLC27A3 (solute carrier family 27 member 3)
- CTRB2 (chymotrypsinogen B2)
- ADD3 (adducin 3)
- GYS1 (glycogen synthase 1)
- AKR1C2 (aldo-keto reductase family 1 member C2)
- PPFIBP2 (PPFIB scaffold protein 2)
- EHD1 (EH domain containing 1)
- BMAL1 (basic helix-loop-helix ARNT like 1)
- CPA4 (carboxypeptidase A4)
- BTF3P11 (basic transcription factor 3 pseudogene 11)
- CBLL1 (Cbl proto-oncogene like 1)
- C5 (complement C5)
- CREB1 (cAMP responsive element binding protein 1)
- PTPRC (protein tyrosine phosphatase receptor type C)
- ANAPC5 (anaphase promoting complex subunit 5)
- MARS1 (methionyl-tRNA synthetase 1)
- ALDH6A1 (aldehyde dehydrogenase 6 family member A1)
- SMC1A (structural maintenance of chromosomes 1A)
- B3GALT1 (beta-1,3-galactosyltransferase 1)
- PROS1 (protein S)
- TTC23 (tetratricopeptide repeat domain 23)
- GTSE1 (G2 and S-phase expressed 1)
- CCDC144A (coiled-coil domain containing 144A)
- GCFC2 (GC-rich sequence DNA-binding factor 2)
- ANP32A (acidic nuclear phosphoprotein 32 family member A)
- KLK8 (kallikrein related peptidase 8)
- HSD17B11 (hydroxysteroid 17-beta dehydrogenase 11)
- PPARG (peroxisome proliferator activated receptor gamma)
- CDC14A (cell division cycle 14A)
- CD81 (CD81 molecule)
- DNAH9 (dynein axonemal heavy chain 9)
- ANKRD12 (ankyrin repeat domain 12)

Down-regulated or lower (133):
HROB BTN3A1 STAT5B HNRNPC CETP AMD1 POLG2 PIP4K2B FCAR GABRA5 CNTLN DUSP3 CLDN9 CCND3 TOR1A ANKLE2 DBN1 ACOT13 GNPAT ALOX12 CDH18 ADAM5 PRUNE1 LSR WASF3
CDKL5 AJAP1 H2AC8 ERG28 COA1 CDC16 CCL22 DLX4 CD1A FGFR2 APPBP2 ZNHIT3 GNB3 GPR25 COL5A1 CIC CDC123 CD320 AP4S1 FUBP1 ENOPH1 FERMT2 OXCT1 NPAS2 CD84
ARHGDIB ATM CDC14A FLJ11292 CAPRIN2 APAF1 BAD DEGS1 CD86 LAGE3 ADRB2 CHD8 PSME2 GPLD1 KIFBP GTPBP4 ANKRD36BP2 ARSB TFDP1 ZNF787 GPX7 GTF2A1 COPS8 GUCY1A2 ASB1
HAMP GPATCH3 ADCY1 CYP1A1 MTA1 APOA1 GRK3 C2CD2 ARMC8 MYL9 FGF18 DCAKD BCL6 FRAT2 FXYD3 ITGB5 AURKA LRRC41 GMIP ALAD FRAT1 NENF CD47 ARHGEF10 TIMM17B
GFI1B PTPRC ACTB ZC2HC1C CENPA COL4A6 ATP5MJ CES3 SACK1E CYP2D6 EIF4G1 CLEC5A GUCA2B FAM215A H2AZ2 CNIH1 GGA2 ELMO1 ACTR5 CRK ARHGEF40 DAXX BMP1 GSTA1 ACAD8
H2BC5 ATP2B1 ANKRD27 PLCB3 GK RPN1 HMGCS1 PLEKHH3

Set: CPC006 HT29 24H-niclosamide-10.0
